Organism: Homo sapiens
Source: Harmonizome dataset LINCS L1000 CMAP Chemical Perturbation Consensus Signatures
Set type: small molecule perturbation
Association: gene-small molecule associations by differential expression of gene following small molecule perturbation
Measurement: gene expression by L1000 assay

Increased expression (253):
RAB40AL, PARD6B, SLC35A3, PSMB9, GALR1, PIWIL2, CYP1A1, CTSW, EGFR, BCAS3, UFM1, LIFR, TIMM22, POU3F1, PPP2R2D, EBF2, STEAP4, GRIA4, FYN, ACSM1, KLK14, HBQ1, ACSS3, ATOX1, PLGRKT,
ABO, HSDL2, GZMH, HAPLN2, IFI44, IFI27, PDGFD, LCN1, UROS, PI3, SPATA6, LIM2, CRY1, FNDC8, GNLY, NYX, PRMT7, KLHL29, DNAH3, C2CD2, ICAM4, PRDX2, CKAP2, TARP, DISC1,
SCN7A, ARR3, G3BP1, NPHS1, ASPA, SYTL2, PECR, MMP17, ANOS1, CCDC70, LGALS3, IKZF4, NAT1, MICB, CD8A, PCDHGA1, FEZ1, SIX1, PSME1, SNRNP27, ITM2B, PSME2, GPX3, RPIA, CCN5,
NXPE3, MRPS31, ACKR1, ARHGAP19, PTGDS, GDAP1, BMAL1, CD7, PLEKHA4, CYP2F1, CXCL14, EXO5, SAMHD1, MATN3, CCL25, STXBP2, CBR3, IRX5, TMBIM4, PCDHB11, CIDEA, NDUFS6, DPM2, EYA4, RAMP3,
CLEC3B, UCHL3, SNTG2, ACOT8, ANGPTL7, VAMP5, ST3GAL4, SEC14L3, LBX1, IL37, SHH, FUBP3, NR5A1, CIDEC, SLC25A42, KANK3, RPL23AP32, BMP5, PSTPIP1, SRPX2, FAM110D, GPR135, TTC38, MTMR10, LYPD1,
DNA2, TNFRSF10B, FKTN, SCN1B, MIPEP, GSC2, OTUD7B, SOX21, HBBP1, ZNF362, NLGN3, LGALS3BP, KLRF1, DSE, PSPN, PDE4D, COX16, CHST12, PTGES, RBMS3, TRAPPC8, PTPRS, POU3F3, CHRNE, ABCA8,
NTN1, PRDM8, SLC1A7, MYO16, PDCD2, CEP295, IFI35, NECAB3, ENDOG, HDAC4, TREX2, HUS1, GTF3C4, DDX11, NDUFA8, KLRD1, MED4, EFNA2, FN3K, KCNMB4, CD160, SCRT1, HTT, FMNL1, ATXN7L1,
AQP7, TRPM8, CD8B, SPX, LHX5, RYR1, AGMAT, GAPVD1, FSCN2, GFRA3, OMP, HOXD12, MEOX2, HOXA5, PLA2G10, FBXO2, SLITRK5, IFI6, PCSK7, ASCC3, PRSS50, ROBO1, MSMB, SLCO4C1, CHRNA9,
KLRK1, MXRA7, NT5M, EBNA1BP2, IRGC, OR2J3, DNAH17, ALG5, FBLN5, AGBL5, PRLH, GRIN2D, NKG7, ANGEL2, UPP1, TUBB2B, PPM1H, HAAO, EPB42, SNCG, SUMO3, IGSF1, PRF1, ADIPOQ, SLF2,
UTP20, ATP7B, PIERCE1, CITED1, FZD9, CNNM4, XPO4, INSL3, FLRT3, PLEKHF1, RPP30, TRIP13, NEFH, MTRR, NAT8B, DKK4, TMEM222, ETV3, IL33R, STON1, DBF4B, CLDN16, LACTB2, TIGAR, TSKS,
PRAMEF11, IL32, PSMB10

Decreased expression (246):
ANO1, REPIN1, SEC62, EFCAB14, ZNF281, DSP, CPN1, CHST1, IKBKB, TYW2, SCMH1, CYP2C19, HABP2, RBM5, DYNC1I2, HSP90B2P, KCNN2, GGA2, DGKB, ITGB5, PPFIA2, AK4, USP25, STK25, LRRC31,
LRRFIP1, ACTN1, MAP1S, TESMIN, LAD1, TEX2, CYLC1, SNX13, PABPC4, NUCLEOLIN, CPT1A, MACROH2A1, ACIN1, RAB25, PDXDC1, TMEM134, NUMA1, GNB5, DCAF6, LGR5, ZSWIM8, BCL11A, APOL1, PPP1R10, TBC1D1,
FGB, WIZ, SCD5, LLGL2, RBM4, RPS24, MYB, SLC8A2, CNKSR2, ZNF767P, DHDDS, ELL, SLC3A1, C2CD2L, AGTR2, TNPO3, MSL1, CXADR, MEX3D, HIPK2, GPBP1L1, GIGYF2, ASPH, CYP4F3, TRIM27,
CLEC11A, MCM2, GGA1, MMP11, KAT6A, PSMD1, ZNF507, GABBR1, CACNA1H, SORBS2, LRP5, RPS23, PLEKHA1, NUMB, LARP4B, CYP3A5, CRYBG2, AMPD2, DLGAP2, NUP62, UGT2B15, CPSF1, DHX38, WASF2, DPY19L2P2,
HTR1E, NOL9, TAF6, SOX4, SPEG, FAM20B, ANKRD55, ARID1A, TERF2, CAMK2G, NEAT1, FCHSD2, AP3M2, UBXN7, BRD7, PILRB, SLC30A3, TUT4, KIAA0319, PNN, STARD5, FASTK, PPME1, PGM1, MYLK,
NASP, CDC42BPB, ZNF783, TMBIM1, KAT6B, ELK4, ATAD2B, SRRM2, MBD4, FBXO46, MTUS2, SERPINB2, TM4SF4, PTPRF, RPL23A, FBXW7, PKD1, IGSF3, C2CD3, ANXA10, ATAT1, SIN3B, KDM8, PPFIBP2, KTN1,
ACOT11, MLXIP, BLNK, EEF1AKMT3, PLAAT1, SRRM1, GORASP1, RPL27A, CCS, ARHGEF2, RAB3GAP1, EIF3E, USP47, MEFV, AMMECR1, ERBB3, STX1A, HOXA11, ZNF74, RPS20, DLG3, IFNA4, EMSY, NALF2, PHACTR1,
PRSS12, ACTR3B, ATRNL1, ACTN4, ETNPPL, SAMD9, THBS2, INHBA, PUM1, SULF1, CAMK2N1, ZNF302, KLF8, PLCL1, KCNA4, AHCYL1, LIG4, FCAR, TCF20, TCL6, ZBED5, PLSCR4, SERPINB10, DNAL4, GREM1,
ZFY, ARID3A, RBFOX2, LRRC8D, OPHN1, PPFIA1, TCF4, CDK20, IL15RA, OBSL1, TRAPPC6A, LEFTY1, APLP1, GAS6, TELO2, RUFY1, RFPL3, EPB41L1, EIF4B, CYFIP1, SRSF4, CNKSR1, FARP1, CEACAM1, CWC25,
OTUB1, F12, CACNA1C, CD82, FZD5, TSPOAP1, RIPK2, TMEM204, TMCO6, BEX1, CTAGE9, CBX5, WHR1, NPHP4, IVNS1ABP, RAF1, LUC7L, NECAP2, SLC43A1, PLPBP, DOP1B

Set: BRD-K78202004
